# GSE129389 0 V 1 TROPIFEXOR MOUSE

Organism: Mus musculus
Source: Enrichr library RummaGEO DrugPerturbations 2025
Set type: genes differentially expressed after treatment with a drug or compound
Resource: https://rummageo.com/

Up-regulated or higher (362):
Abcb1b, Abcg1, Ablim1, Ace, Acot6, Acot9, Adamts12, Adamts15, Adap1, Adgrg2, Agap1, Aif1, Aimp1, Ajuba, Akr1b1, Alpk1, Alpl, Anxa1, Anxa5, Ap1s1, Apela, Apobec1, Apoc2, Arhgap18, Arhgap23,
Arhgef7, Arpc2, Asap3, Atp6v0d2, Atxn10, B4galt5, Baiap2, Birc2, Bmp6, Btg3, Bub1, C1qb, Cabin1, Cadm1, Capg, Ccar1, Ccdc120, Ccdc174, Ccdc80, Ccl5, Ccnd1, Ccr1, Ccr7, Cct4, Cd151,
Cd244a, Cd48, Cd52, Cdc6, Cdca7l, Cdcp1, Cebpd, Chd1l, Chic2, Clec12a, Clec5a, Clec7a, Col12a1, Col1a2, Col5a2, Col9a2, Coq7, Cp, Crim1, Crip1, Crip2, Crls1, Cst7, Ctnna1, Ctss,
Cxadr, Cxcr4, Cyb561, Cyba, Cybb, Dcph1, Dlgap4, Dmxl2, Dnah1, Dnase1l1, Dnttip2, Donson, Dppa5a, Dstn, Dusp8, Dynll1, Dyrk3, Eef2kmt, Eif3e, Eif3m, Elf4, Elmo1, Enc1, Epb41l1, Eppk1,
Erbin, Ets2, Exosc10, Ext1, F11r, Fam241a, Fgfr2, Filip1l, Fmo5, Fxyd5, Fyb2, Fzd10, Gadd45b, Gclm, Gcnt2, Gdf3, Ggta1, Glipr1, Gmfb, Gmfg, Gpnmb, Gpr176, Gpr37l1, Gpx4, Gpx7,
Gtf2a2, Gtpbp4, Gyg1, Gzmk, H1f2, H3-3B, Hacd2, Hk2, Hmgb2, Hnrnpa1, Hsd17b6, Hspa1a, Icam1, IFI27L2, Ifit2, Il7r, Impg1, Inka1, Insyn1, Ipo5, Itgam, Itgax, Kcng1, Khdrbs1, Kif23,
Krt18, Krt20, Lacc1, Larp7, Lcn2, Limch1, Lrrn4, Lrmda, Lrrc75a, Lsr, Lst1, Ly86, Mafg, Man1a2, Man2b2, Map3k13, Map3k14, Marcksl1, Mcrip1, Mcub, Melk, Mfge8, Micu2, Mkln1, Mmp24,
Morc3, Mpp7, Ms4a4a, Mtln, Mtnap1, Mtpap, Mybl1, Myh10, Myh7b, Myh9, Myl12b, Myl6, Myo1c, Nccrp1, Ncf4, Nckap1l, Nell1, Nenf, Nfkb2, Nfkbie, Nfya, Nipal3, Nln, Nphp1, Npm1,
Nr1i2, Nrip1, Nt5dc3, Nup210, Orc2, Osbpl3, Osgin2, Otud1, Otulinl, Pacc1, Patj, Pclaf, Pdlim1, Pdlim2, Pef1, Pkm, Pla2g4a, Pla2g7, Plac8, Plbd2, Plekhm3, Plk2, Plpp2, Pls1, Poglut1,
Pold4, Polr1c, Pou6f1, Ppia, Ppl, Ppp1r18, Psmd10, Psmg4, Pspc1, Pstpip1, Ptma, Ptpro, Pxylp1, Rack1, Rad54b, Rbis, Rbm17, Rbm24, Rbm39, Rdh10, Relb, Rgs14, Rgs2, Rhod, Rhoh,
Rin2, Ripk4, Ripor2, Rnf39, Rpl10a, Rpl15, Rpl22l1, Rpl3, Rpl4, Rpl6, Rplp2, Rps13, Rps15a, Rps19, Rps20, Rpsa, Rras, Rtcb, Runx3, S100a6, Sack1a, Samd9l, Sdcbp, Sema3b, Sema4d,
Sla, Serpinh1, Sf3b1, Sfpq, Sh3bgrl3, Shox2, Sir2l1, Siva1, Slamf9, Slc10a3, Slc13a5, Slc20a1, Slc51b, Slc5a9, Slc6a13, Lat2, Smarce1, Smoc2, Smpd3, Spats2l, Spink1, Spint2, Spmip3, Sptan1, Srfbp1,
Srgap2, St8sia1, Steap3, Stk10, Stk39, Stmnd1, Supt5, Tagln2, Tdp1, Tet2, Tfap2e, Tgfb2, Tgfbr2, Themis, Thoc1, Thop1, Thumpd3, Timm50, Tlr2, Tlr3, Tlr8, Tm4sf4, Tma16, Tmem141, Tmem168,
Tmem176b, Tmem209, Tmem237, Tmem268, Tmem98, Tmsb10, Tmsb4x, Tnfaip3, Tnfsf15, Tnip1, Tpd52l2, Tra2b, Traf2, Trak2, Trim37, Trmo, Trmt2a, Trpm6, Tspo, Ttc39a, Tubgcp2, Tuft1, Twf2, Tyrobp, Ubd,
Ubl3, Vezt, Vim, Vxn, Wdr36, Wipf3, Wwc2, Wwp2, Xrcc5, Xylt1, Zmym1, Zyx

Down-regulated or lower (386):
A1cf, Aatk, Abcg8, Abhd17c, Acbd5, Adamts13, Adcy9, Adgrf5, Adipor2, Adora1, Adra1d, Adrb3, Afm, Agmat, Agt, Aifm3, Akr7a5, Aldh5a1, Amt, Ank, Anp32a, Ap5s1, Apba2, Apmap, Apom,
Arap3, Arfgap2, Arhgap35, Arhgef11, Arhgef15, Arsb, Atosa, Atp11c, Atp7b, Atxn2, Avpr1a, Bace1, Bag4, Bahcc1, Bbox1, Bcl2l2, Bcr, Bicral, Bmp1, Brd3, Camk1d, Camsap3, Carhsp1, Ca3, Casd1,
Cbs, Cd300lg, Cdh18, Cdh2, Cdip1, Cdo1, Cebpa, Cecr2, Chic1, Chrnb2, Cib2, Cimip3, Clstn3, Cnppd1, Cobll1, Cpeb4, Cpne2, Crybg3, Csk, Ctdsp1, Cpn1, Cyp17a1, Cyp46a1, Cyp8b1, Dazap1,
Ddi2, Dennd1a, Depdc7, Deptor, Dgcr2, Dlat, Dmac2, Dnajc12, Dock4, Dpy19l1, Dpy19l3, Dynll2, Egfl7, Ehbp1, Ehd3, Eif4ebp2, Ell, Elp4, Emc1, Enpep, Hlf, Epb41l4b, Evi5l, Exoc3l, Exoc3l2,
Extl1, Fam20a, Fbp1, Fbxo34, Fbxo8, Fbxo9, Fech, Fermt2, Fgfr4, Fign, Flcn, Fn3k, Fnip2, Foxn3, Fras1, Fzd8, Gabarapl1, Garem1, Gask1a, Glud1, Gm2a, Gnpda1, Gpbar1, Gpsm2, Gramd2b,
Grb14, Hao1, Hcn4, Hectd3, Hectd4, Hgfac, Hipk3, Hsd17b10, Id2, Idh1, Impg2, Inpp4a, Inpp5b, Iqsec2, Irf2, Itch, Itih1, Itpr2, Kat2b, Kcnab2, Kcnb1, Kcnk10, Kcnn2, Kdr, Klb,
Klhdc7a, Klhl2, Kyat1, Kynu, L2hgdh, L3hypdh, Lactb2, Leap2, Lgr4, Lgr5, Lhpp, Lims2, Lmbrd2, Lpin1, Lrit1, Lrit2, Lrrc61, Lrsam1, Lypla1, Maf, Map2k5, Map3k4, Gckr, Mapda, Mapk15,
Masp1, Mavs, Mbl2, Mia3, Mmd2, Mn1, Mob3b, Mocs1, Mpzl2, Mrc1, Mreg, Mrpl39, Msl1, Mtch2, Myo6, Myorg, N4bp2l1, Nacc2, Nadk2, Nags, Nav2, Ncald, Nde1, Ndst1, Ndst2,
Nectin1, Neil2, Neurl1a, Neurl2, Nfatc3, Nfia, Nfyb, Npr1, Nqo2, Nr1d1, Nr1h4, Nr5a2, Nrn1, Nrp2, Ntn3, Numb, Oat, Oaz1, Ociad2, Oit3, Opa1, Osbpl8, P2ry4, Pard3, Pcca,
Pcdh1, Pcdh12, Pdcd4, Pde2a, Pde3b, Pde8a, Pde9a, Pdss2, Pex7, Pfkm, Phlpp1, Pik3r4, Pklr, Pla2g12a, Pla2g15, Plcg1, Pld6, Plxnb2, Pola2, Polg, Ppara, Ppm1b, Ppm1m, Ppp1r3c, Ppp2r5a,
Ppp2r5e, Ppp6r2, Prkaca, Prkd3, Prob1, Prodh2, Prr16, Psmd9, Pter, Ptgr3, Ptpn3, Ptprb, Ptprf, Pygl, Rab17, Rab3a, Rab4a, Rap2a, Rassf3, Rassf5, Rbm20, Rbm33, Rbm47, Rcbtb1, Rcl1,
Rdx, Rec8, Reps2, Rhot2, Rnf141, Rnf214, Rreb1, Rspry1, Samd8, Sarm1, Sc5d, Scap, Sdc2, Sdc4, Sdr9c7, Sema4a, Sertad2, Shank3, Shmt1, Sik3, Slc12a5, Slc12a7, Slc16a10, Slc16a2, Slc17a5,
Slc17a8, Slc19a2, Slc22a15, Slc25a42, Slc26a4, Slc29a1, Slc39a8, Slc49a4, Slc60a1, Slc66a2, Slc8a3, Smim13, Smoc1, Sos1, Spata3, Srrm2, Ss18l1, Ssbp3, St6gal1, Stab2, Stard13, Stx2, Styk1, Susd4, Syce2,
Syde2, Taok3, Tbc1d8, Tcn2, Tdo2, Tedc2, Tek, Tert, Them4, Thrb, Tkfc, Tle5, Tlk1, Tln2, Tmem101, Tmem106b, Tmem143, Tmem144, Tmem254, Tmem63b, Tmie, Tmx4, Tnfaip8l1, Tom1l2, Topors,
Trak1, Tsc1, Tshz1, Ttr, Tyw5, Ube2h, Ube2r2, Uck1, Ugp2, Ulk1, Uqcc6, Usp32, Vipr1, Vwce, Wdr81, Wdr91, Wdtc1, Wrnip1, Xiap, Xpr1, Xylb, Xylt2, Yy1, Zcchc14, Zfhx3,
Zfp385b, Zfp652, Zfp667, Zfpm1, Zfyve1, Zfyve26, Zhx3, Zkscan1, Zmynd8, ZNF707, Znrf1

Study: GSE129389
